DMeOB
Homo sapiens, Enrichr library LINCS L1000 Chem Pert Consensus Sigs

Set type: genes differentially expressed after treatment with a drug or compound
Resource: https://maayanlab.cloud/sigcom-lincs/#/Download

Up-regulated or higher (246):
ACKR3, AGT, AHNAK2, ALDH1A3, ALDH3A2, AMD1, ANO1, ANOS1, APOL1, APOLD1, ARHGEF40, ARL6IP1, ARPP19, ASPN, ATP9A, BASP1, BCAS1, BGN, BHLHE41, BIK, BTK, C1R, C1S, C3, C7,
CBFB, CBX3, CCDC86, CCP110, CES1, CFH, CH25H, CHCHD7, CHL1, CHMP4A, CHST15, CIAPIN1, CILP, CKLF, CLEC7A, COL14A1, COL15A1, COL3A1, COL5A2, COL9A3, CP, CSF2RB, CTNND2, CXCL12, CXCL8,
DACH1, DCTPP1, DDHD2, DEFB1, DIXDC1, DKK3, DLG5, DLK1, DMD, DNAJA3, DOCK9, EDIL3, EFEMP2, EFNB2, EIF4E, EIF5A, ELF3, EPB41L1, EPCAM, EPN2, ERLIN2, F3, FAM107A, FBLN1, FGF1,
FGFR3, FMO2, FOXF1, FRS2, FTH1, G0S2, GCLC, GHR, GJA1, GLI2, GOLT1B, GPRC5B, GPX2, GPX3, GREM1, HAL, HAT1, HEY1, HIGD1A, HMGB3, HOPX, ID4, IFT25, IGF1, IGFBP5,
IKZF1, IL20RA, IL33, IQCK, JAG2, KANK2, KCNQ1, LCN2, LEFTY1, LIMCH1, LIMK2, LMO2, LOXL2, LRIG1, LRP4, LSM5, LTBP1, LUM, LXN, MAB21L2, MAF, MAGEA3, MAN1C1, MANSC1, MAP3K5,
MAP4K4, MARCKSL1, MBP, MECOM, MET, MFAP3L, MMD, MPPED2, MPZL2, MT1F, MT1M, MT1X, MUC16, MXRA5, MXRA7, MYH11, MYL9, NACC2, NAMPT, NEBL, NFIB, NKX3-1, NPTX1, NR2F1, NT5DC2,
NTM, NUDT4, OLFM4, OPHN1, OTULINL, PALM, PALMD, PDE1A, PDE2A, PDGFD, PFKFB3, PGBD5, PHLDA1, PHYH, PI3, PIK3C2B, PIM2, PIN1, PIR, PLA2G2A, PLAT, PLK1, PLLP, PLS3, PMP2,
PODXL, PON2, PPIF, PPM1F, PPP2R2B, PPP2R5C, PRDX2, PRKAR2B, PSD3, PTCH1, PTK2, PTPRN2, PWWP3A, QKI, RAB40B, RANBP6, RASSF2, RELN, RGS5, RIN2, S100P, SCD5, SCNN1A, SDCBP, SEC14L1,
SEMA6A, SERPINB5, SLC14A1, SLC39A14, SLC6A1, SLPI, SMAD6, SMARCD3, SNRPD1, SOBP, SORBS1, SORD, SOX9, SPARCL1, SPOCK1, STAT5B, SYBU, SYNDIG1, SYNM, SYT11, TACSTD2, TAGLN, TCF4, TCIM, TCN1,
TFF3, TJP2, TM9SF3, TMEM184B, TMEM50B, TMPRSS4, TMT1A, TPPP3, TRIM29, TRIM8, TSPAN8, TSPYL5, TUBA4A, UBE2E3, UCP2, ULK2, USP22, USP46, VWF, WFDC1, ZCCHC24

Down-regulated or lower (244):
ABHD10, ABITRAM, ACE2, ACOX2, ACP1, ACSS3, ADM, ADORA2B, ALDH1A2, ANPEP, APOD, AR, ARMCX1, ASCC3, ATP11B, ATP6V0C, BRD2, BSG, BTG1, CALML5, CAPNS1, CAV1, CCNG2, CD1B, CD1D,
CD1E, CD200, CD2AP, CD3D, CD40, CD48, CD55, CD99, CDC20, CDC42EP3, CDK7, CEMIP, CERS6, CHAC1, CHGB, CHN1, CITED2, CKAP4, CLIP3, CNPY3, COPA, COPE, CORO1C, CRABP2, CREB3L2,
CRYBG1, CRYM, CSDE1, CST3, CST6, CTH, CTSZ, CYB5A, DAPK1, DDIT4, DKK1, DNAJB9, DPP4, DPYD, DSC3, DSG3, DUSP11, DUSP14, DUSP2, DUSP5, E2F2, EDN3, EEF1A2, EFNA1, EGFL6,
EIF3K, ELANE, ELOVL4, EMP1, EMX2, EPYC, ERP29, ESD, ESR1, FAM117A, FAR2, FBP1, FBXO28, FGB, FST, G6PD, GADD45A, GADD45B, GALNT14, GLS, GSE1, GYPC, HBD, HDAC5, HDGF,
HEATR1, HEBP1, HERPUD1, HMG20B, HMOX1, HPCAL1, HPGD, IFI44, IFIH1, IFIT1, IFITM2, IGFBP2, IL13RA2, ISG15, KRT13, LAMP3, LCK, LCP1, LHFPL2, LIN37, LPIN1, LRP12, LRRC37A3, LTA4H, LY6D,
LY6E, MAGED1, MAOA, MCOLN1, MEP1A, METRN, MKRN1, MRPS2, MX1, MXI1, MZB1, NAGK, NELL2, NFE2L1, NUDT11, NUPR1, NVL, OAS2, OAS3, OLFML3, OPN3, OSER1, P2RX4, P3H2, PAK1,
PAN2, PAPSS2, PARP12, PAWR, PCGF1, PGAM1, PIAS1, PIK3CA, PLAC8, PLD3, POLR1D, POLR2I, PON3, POPDC3, PPP1R15A, PPP2R3A, PRSS8, PRTN3, PRUNE2, PSAP, PSAT1, PTK7, PTPRK, RAB3GAP1, RAB4A,
RAD23B, RADX, RBMS1, RIOK3, RMND5A, ROPN1B, RSL24D1, RSRC2, S100A10, S100A7, S100A9, SCAF11, SCG5, SCGB1D2, SCGB2A2, SEC24D, SELENBP1, SEMA3C, SERPINB2, SERPINF1, SERTAD2, SEZ6L2, SFTPD, SLC1A1, SLC25A24,
SLC25A3, SLC38A2, SLC3A1, SLC6A15, SLC7A7, SLC7A8, SLIT1, SMG7, SND1, SPATS2, SPINK1, SRC, STAT6, SYT1, TBC1D9, TCEAL9, TDRD7, TENM1, TENT5A, TEX10, TFAP2A, TLN1, TM4SF20, TM4SF4, TMED3,
TMPRSS11E, TNFRSF11B, TNFRSF17, TNFSF10, TNFSF4, TPD52L1, TPM4, TSC22D1, TUBA1A, TUBB2A, TWIST1, TXNDC9, TXNL4B, VIM, VPS28, WT1, YBX3, YPEL5, ZNF212
